Organism: Homo sapiens
Source: Harmonizome dataset CM4AI KOLF21J CRISPRi Gene Perturbation Atlas
Set type: gene perturbation
Association: gene-gene perturbation associations by differential expression of gene A following perturbation of gene B
Measurement: gene expression by RNA-seq

Increased expression (207):
RS1, RAI2, ENTHD1, HEATR9, SPINK4, CYP2E1, FABP1, TRIM15, MAGEA3, HTR6, SOX1, OR2A1, LOC390937, RAET1E, TPBGL, XPNPEP2, GPR75, SLC6A18, ENPP6, FGL1, SLC35G5, TMEM151A, TRIM73, SUSD2, PTGFR,
CRH, RFX6, TREML2, TAS2R10, LGALS4, ARSF, MFAP5, HES7, HES3, CASP5, GJB1, LYVE1, OLIG1, UCN3, GABRA1, CYP27B1, RLBP1, LOC124900192, TENT5D, H1-8, GARIN1A, CCDC187, RTL9, SMIM38, ZAR1,
GPX6, CCDC197, STPG3, LRTM3, CIMIP2A, ZC3H11C, EPCIP, SMIM42, FAM240A, CD8B2, H4C12, LOC124901449, BNC1, TBC1D3L, TMCO2, MSX1, SP140, C3orf80, CLIP4, IFIT2, GGT5, KLHL33, CYP3A4, GOLGA7B, TBC1D3B,
HNF1B, IL1R1, TSPO2, CACNG2, TPTE, BHLHA9, DMBX1, CDX1, KLLN, NUTM2B, HAMP, KCNA6, UBQLNL, KLHL6, C11orf96, PRM1, GOLGA6C, ADAM7, CYP2A6, GNA15, CCDC154, PLGLB2, NTSR2, ACSM1, TCF21,
FOSB, CMTM2, OR3A1, NGB, SPINK9, PSKH2, TRIM55, AGAP2, NT5C1A, TCAP, CSF1R, RIBC1, GBX2, CNGB1, SFTA2, HTR1B, KCNV1, CTXN2, SMR3B, C2CD4A, MCCD1, SEC14L3, TEKT1, SIAH3, PROK1,
HLA-DQA1, CHST5, PSORS1C2, KIAA1755, CYP2J2, CABP4, FGF6, TMEM184A, TGM1, ANGPTL3, CD3E, CHRDL2, DEFB134, NWD2, NR2E1, SLITRK1, EVPL, LVRN, CYP4Z1, ASIP, CRTAC1, CHCT1, P2RY11, RHOV, FNTB,
ZC3H6, SYNPO2L, CFAP221, ZNF541, ARHGEF15, LYNX1, ARSI, ZNF189, LRR1, SLC10A4, SRGAP2B, CYYR1, HGSNAT, FAM174A, TGOLN2, INHBE, ALDH5A1, SRSF9, COPRS, ZNF584, MPST, CDK19, SLC39A12, MS4A13, CDC16,
OR56A1, TEKTIP1, TBC1D16, HAUS5, PPP1R8, ADGRF3, ZFP69, FGF12, HSPA1B, HEXB, ANGPT1, CHMP7, C17orf75, TMEM70, APLF, KBTBD7, STIMATE, IGSF1, PSMA1, CD58, SNX4, ERO1A, PRR15, TBC1D24, NFIA,
CDK15, C1orf50, GALM, CHD3, VPS13C, PLEKHM1, HPRT1

Decreased expression (106):
CAMK2N1, LEPROTL1, KCNK2, HSD3B7, OR2F1, MPPED1, LMOD2, GREM2, SLC7A9, IZUMO1, FOLR1, TXLNB, LCT, PROKR1, COLEC10, PCDHB4, SNAI2, MS4A12, ISL2, TEX19, CRHR1, SLC38A3, FAT2, CPLANE2, SMIM43,
TMEM255A, H3C13, NPM2, SLC36A2, GCNT3, CTSO, SLC22A8, SHC4, TEX12, KLK4, CATSPERT, LIME1, HYDIN, ACAP3, FBXO6, SFRP2, PSME2, PEX1, OR1F1, DOC2B, PCDHA9, ADPRH, TRAM1L1, TMEM61, PIP5K1A,
CADM3, KRT19, MORN4, RC3H2, SARAF, ETV1, DGLUCY, PIK3R1, RETSAT, PRDM11, BMPR2, WDR6, SLC29A3, ACTA2, CD248, SLCO1B1, SLTM, GATC, RGS17, METRN, NOD1, C19orf38, C3orf49, SLC47A2, RABL2B,
MIB1, RBP5, LCORL, SETBP1, ZNF816, MYO9B, NPAS2, SLC17A7, TMEM102, TBCEL, ANKFY1, BTBD18, CFAP53, SNX8, SPTBN2, MYO5A, TSLIG3C, FAM110D, ANXA9, SNCG, INTS1, TIPRL, CKMT2, UBL7, RBMS2,
C1orf94, VPS52, PCBD1, TMEM214, SCUBE3, ZNG1C

Set: EMX2
empty spiracles homeobox 2. This gene encodes a homeobox-containing transcription factor that is the homolog to the 'empty spiracles' gene in Drosophila. Research on this gene in humans has focused on its expression in three tissues: dorsal telencephalon, olfactory neuroepithelium, and urogenetial system. It is expressed in the dorsal telencephalon during development in a low rostral-lateral to high caudal-medial gradient and is proposed to pattern the neocortex into defined functional areas. It is also expressed in embryonic and adult olfactory neuroepithelia where it complexes with eukaryotic translation initiation factor 4E (eIF4E) and possibly regulates mRNA transport or translation. In the developing urogenital system, it is expressed in epithelial tissues and is negatively regulated by HOXA10. Alternative splicing results in multiple transcript variants encoding distinct proteins.[provided by RefSeq, Sep 2009] (NCBI Entrez Gene Database, 2018)
